Gene set: AA-76-VE74_0.1uM
Species: Homo sapiens
Database: Harmonizome dataset NIBR DRUG-seq U2OS MoA Box Gene Expression Profiles
Description: Dose=0.1uM, SK&F 105809, Lipoxygenase Inhibitors;Cyclooxygenase (COX) Inhibitors;Non-Steroidal Antiinflammatory Drugs targeting ALOX5, PTGS1, PTGS2 (Novartis, 129725)
Link: https://pubchem.ncbi.nlm.nih.gov/compound/129725
Set type: drug perturbation
Association: gene-drug perturbation associations by differential expression of gene following drug perturbation
Measurement: gene expression by RNA-seq

Increased expression (37):
MYL6 RPLP1 RPLP0 RPS16 RPL35 RPS28 RPLP2 RPS13 RPS17 RPL11 ROMO1 RPS29 RPS21 RPL27 RPL30 UQCRQ RPS27A ATP5MF RPL27A RPL23 C19orf33 RPL38 ITGB1 MRPL14 TRAP1
TIMM8B RPS20 RPS12 RPL19 RPL37 COX7A2 ARF1 ZNF90 BOLA2B UBA52 RPS27 ANXA2

Decreased expression (30):
P4HB, SEC61A1, EXTL3, FAM234A, FTL, PRPF8, BATF3, CMTR1, MAP2K2, PPCDC, TMEM109, AP1G2, CIB2, DNAJC5, SLC27A4, EARS2, INTS11, ESYT1, L3MBTL2, RNASEH1, UGGT1, WBP2, DNPEP, ATAD3A, ZMYND19,
TMEM147, USP22, FLNA, MAGI1, BPTF
